Organism: Homo sapiens
Source: Harmonizome dataset Tahoe Therapeutics Tahoe 100M Perturbation Atlas
Set type: drug perturbation
Association: gene-drug perturbation associations by differential expression of gene following drug perturbation
Measurement: gene expression by RNA-seq

Increased expression (100):
- CXCL8 (C-X-C motif chemokine ligand 8)
- CADM1 (cell adhesion molecule 1)
- ATP13A3 (ATPase 13A3)
- QKI (QKI, KH domain containing RNA binding)
- PABPC1 (poly(A) binding protein cytoplasmic 1)
- NAMPT (nicotinamide phosphoribosyltransferase)
- FXR1 (FMR1 autosomal homolog 1)
- USP3 (ubiquitin specific peptidase 3)
- TFG (trafficking from ER to golgi regulator)
- ERO1A (endoplasmic reticulum oxidoreductase 1 alpha)
- PSMD14 (proteasome 26S subunit, non-ATPase 14)
- NFKB1 (nuclear factor kappa B subunit 1)
- CXCL3 (C-X-C motif chemokine ligand 3)
- TSC22D2 (TSC22 domain family member 2)
- UGCG (UDP-glucose ceramide glucosyltransferase)
- ADAM17 (ADAM metallopeptidase domain 17)
- RAB1A (RAB1A, member RAS oncogene family)
- ACSL3 (acyl-CoA synthetase long chain family member 3)
- GARS1 (glycyl-tRNA synthetase 1)
- BHLHE40 (basic helix-loop-helix family member e40)
- TNFAIP3 (TNF alpha induced protein 3)
- EPS8 (EGFR pathway substrate 8, signaling adaptor)
- HNRNPU (heterogeneous nuclear ribonucleoprotein U)
- SLC2A1 (solute carrier family 2 member 1)
- TCEA1 (transcription elongation factor A1)
- RNF145 (ring finger protein 145)
- SOD2 (superoxide dismutase 2)
- YWHAQ (tyrosine 3-monooxygenase/tryptophan 5-monooxygenase activation protein theta)
- RBMS3 (RNA binding motif single stranded interacting protein 3)
- CYLD (CYLD lysine 63 deubiquitinase)
- HILPDA (hypoxia inducible lipid droplet associated)
- CCNL1 (cyclin L1)
- KHDRBS3 (KH RNA binding domain containing, signal transduction associated 3)
- SESN2 (sestrin 2)
- DENND5A (DENN domain containing 5A)
- DYRK1A (dual specificity tyrosine phosphorylation regulated kinase 1A)
- IRF1 (interferon regulatory factor 1)
- H1-2 (H1.2 linker histone, cluster member)
- ARL8B (ARF like GTPase 8B)
- RPS6KA3 (ribosomal protein S6 kinase A3)
- ZNF292 (zinc finger protein 292)
- UBA5 (ubiquitin like modifier activating enzyme 5)
- NUP58 (nucleoporin 58)
- YWHAE (tyrosine 3-monooxygenase/tryptophan 5-monooxygenase activation protein epsilon)
- MATR3 (matrin 3)
- TOP2B (DNA topoisomerase II beta)
- ZFP36 (ZFP36 zinc finger CCCH-type)
- UBA6 (ubiquitin like modifier activating enzyme 6)
- FTH1 (ferritin heavy chain 1)
- GADD45B (growth arrest and DNA damage inducible beta)
- HYCC1 (hyccin PI4KA lipid kinase complex subunit 1)
- WTAP (WT1 associated protein)
- SLC7A11 (solute carrier family 7 member 11)
- AKT3 (AKT serine/threonine kinase 3)
- OSBPL9 (oxysterol binding protein like 9)
- EGLN1 (egl-9 family hypoxia inducible factor 1)
- SEC24D (SEC24 homolog D, COPII component)
- CLINT1 (clathrin interactor 1)
- PTBP2 (polypyrimidine tract binding protein 2)
- TMEM39A (transmembrane protein 39A)
- COLEC11 (collectin subfamily member 11)
- GLS2 (glutaminase 2)
- SPCS2 (signal peptidase complex subunit 2)
- PPP2R2A (protein phosphatase 2 regulatory subunit Balpha)
- SPOPL (speckle type BTB/POZ protein like)
- TMEM41B (transmembrane protein 41B)
- ZNF326 (zinc finger protein 326)
- WRN (WRN RecQ like helicase)
- CD83 (CD83 molecule)
- IFNGR2 (interferon gamma receptor 2)
- WAC (WW domain containing adaptor with coiled-coil)
- GBP1 (guanylate binding protein 1)
- EIF2S3 (eukaryotic translation initiation factor 2 subunit gamma)
- CDC73 (cell division cycle 73)
- SNX13 (sorting nexin 13)
- BBX (BBX high mobility group box domain containing)
- SMG7 (SMG7 nonsense mediated mRNA decay factor)
- TES (testin LIM domain protein)
- ATN1 (atrophin 1)
- PPP4R2 (protein phosphatase 4 regulatory subunit 2)
- MYO1B (myosin IB)
- HNRNPR (heterogeneous nuclear ribonucleoprotein R)
- MYO6 (myosin VI)
- SLC7A5 (solute carrier family 7 member 5)
- PIK3C3 (phosphatidylinositol 3-kinase catalytic subunit type 3)
- HYCC2 (hyccin PI4KA lipid kinase complex subunit 2)
- HBP1 (HMG-box transcription factor 1)
- NDC1 (NDC1 transmembrane nucleoporin)
- HERC3 (HECT and RLD domain containing E3 ubiquitin protein ligase 3)
- KCTD9 (potassium channel tetramerization domain containing 9)
- LRRC8C (leucine rich repeat containing 8 VRAC subunit C)
- YTHDF3 (YTH N6-methyladenosine RNA binding protein F3)
- HELZ (helicase with zinc finger)
- PPP1CB (protein phosphatase 1 catalytic subunit beta)
- FUBP1 (far upstream element binding protein 1)
- FHIP1A (FHF complex subunit HOOK interacting protein 1A)
- HSPG2 (heparan sulfate proteoglycan 2)
- HSP90AB1 (heat shock protein 90 alpha family class B member 1)
- CCNT2 (cyclin T2)
- MKLN1 (muskelin 1)

Decreased expression (100):
FN1 MT2A COL6A3 GAPDH CD44 VIM IGFBP3 NDRG1 SERPINE1 EXT1 COL1A1 PLOD2 PSD3 STC1 ITGA2 LOXL2 HSP90B1 TGFBI TMSB10 MYH9 CDH13 COL5A1 CALR FBN1 TRIO
COL1A2 ASPH WWTR1 NKAIN3 LDHA HMGA2 ENO1 SPARC LTBP1 HLA-B ZBTB20 HSPA5 RPS8 YWHAZ LAMC1 ERRFI1 LGALS1 GLIS3 LOX SPOCK1 NAV1 IFI6 TM4SF1 ECE1 TFPI
VEGFA TIMP3 BNIP3L TPM4 FTL PTMA DCBLD2 B2M ITGB1 PDE10A KCNMA1 VCAN RUNX1 LIMS1 EIF1 COL6A1 CALU MARCKS ZBTB38 PRELID2 AHNAK MICAL2 SDC2 MAP1B RRBP1
LMAN1 IGFBP7 DOCK5 ST3GAL1 CANX PARP14 MT1X CTSB SLC4A7 ADAM12 ELL2 S100A9 STAT1 TMSB4X PPFIBP1 SMAD3 P4HA2 RPS19 TRPS1 PLEC TMEM158 GBE1 JARID2 ITGA5 HAS2

Gene set: Procainamide (hydrochloride)_HS-578T
Procainamide (hydrochloride) perturbation in HS-578T cell line (Tahoe Therapeutics)
